# K562 JNJ-7706621 100NM 24H

Organism: Homo sapiens
Source: Enrichr library Sciplex Drug Perturbation Signatures 2025
Set type: genes differentially expressed after treatment with a drug or compound
Resource: https://jaspar.elixir.no/

Up-regulated or higher (498):
ASCC1, ATP1B3, PARD3, CNTN5, USP8, KRT8, CEP152, KPNB1, HOOK3, MYLIP, SMG1, NUP54, CLSTN1, NPLOC4, ERGIC2, PI4KA, PGRMC2, FAM222B, PKMYT1, PKIB, ELF2, ARHGAP24, KLHDC10, SERF2, KPNA4,
ARMC1, USP20, SEPTIN6, STAT3, PIKFYVE, UBE2E1, CTPS2, EPS15, PTTG1IP, HBA2, PHF14, ANAPC5, LOC112694756, YY1AP1, PHIP, TUSC3, KIAA1191, ZMYM2, WARS1, SMURF1, CPPED1, SETX, BIRC6, LATS1, NPHP4,
DOCK9, SSH2, CPEB1, ATP2B4, UBR4, CDC45, CLSPN, CD63, NT5DC2, ECE1, MLEC, LRIF1, CDKAL1, ZFAND3, TBC1D5, TNFAIP8, PRUNE1, MEF2A, SELENOI, ERMP1, GLB1, ACSL4, NCOA2, WEE1, CCNB2,
CYRIB, LDHA, RUNX2, ERP44, STX12, COPS4, CMBL, UTP14A, POLR1B, PDS5B, EFCAB14, ZNF254, CCDC14, SESN1, WWOX, CASK, GCLM, UBE2D2, TAOK3, CAND1, DCAF16, RMDN3, EPB41, SIK3, POLR3C,
NEBL, CDC42SE2, TSPAN5, MANBA, POLK, ZER1, KPNA6, ENOSF1, HIPK3, ESRRB, PRDX5, SEMA3C, ABCC5, CALN1, GATAD2A, WDR44, DCAF10, TMCC1, RPL5, SMYD3, ARID4B, MTBP, MAP7D1, ITGA2B, ANXA11,
SND1, ATXN7L1, CDC42BPA, PLOD3, SLC2A13, CA8, TRIO, GAPDH, DIAPH1, PRPF3, HERC4, BCL2L13, MAP4K3, DAND5, NUCB1, KYAT3, ELOVL6, GDF15, VMP1, KHDC1, ESR1, GPC6, ETV5, DNAJC5, ANKFY1,
TIMM44, TRIR, NAV1, ABHD18, ZFC3H1, CHORDC1, RAB3D, TMEM108, UBE2B, LLGL2, ADIPOR2, CORO1C, USP15, MAP1B, PRKDC, AQR, CHD6, UNC13D, SERTAD2, UVRAG, RAI14, CARD11, USP47, CMC2, LEPROT,
ATXN2, GAB3, TRIM14, EIF4G3, KANSL1, TANC2, ATP9B, RASA2, METTL15, TUBA1C, COX5A, SOX6, AP1G1, GRIN2D, KIF13A, API5, CRTC3, RRM2, PDPK1, VHL, ATP5MF, SSBP2, USP48, ZHX3, SPC24,
ANGPT1, SIMC1, LONP2, ATP6V1C1, PEAK1, DCAF6, CLK3, ANKRD26, PTGES3, MUSK, AFG1L, PCSK6, CNST, ESYT2, ITSN1, ADD3, LMBR1, RCOR1, PUM1, PFKFB4, CLIC1, ZNF589, CDC25C, SLC25A21, EPC1,
COA1, ATP11C, ZNF638, CHST11, MED13L, FKBP5, RACGAP1, DBF4, CDC73, NFATC2IP, RAB11FIP3, THOC2, HACD3, MYO9A, NLRP1, GPC5, UBA2, TCF7L2, SNX29, ATM, FOXK2, NRIP1, STX6, NCAPG2, KIAA1958,
LIN52, NMU, YEATS2, PTPN7, SLC39A11, PIP5K1A, APOE, ARID3A, MROH1, GRAP2, SEC11A, PPM1E, DNAJB1, INPP4B, STIM1, NSD2, ATXN7, LNPK, UBE2O, CAMTA1, CEP170, ACVR1, GABRG3, TMEM273, WDR47,
PPIB, NUSAP1, MALRD1, DNAJC17, ATRX, POLA2, PATJ, ZNF566, EXOC6B, HM13, TUBD1, ATAD2, LEF1, ENO1, PDS5A, PEX6, CTTN, AK1, PTPN4, L2HGDH, RAB8B, TRIP12, SPC25, TNFRSF1B, NETO2,
FXYD5, CD81, PPM1D, BAZ2A, HIP1, TEX15, EIF4E, HBG1, XPO6, GULP1, SRPK1, ADAMTS6, CDIN1, COG5, BCAT1, PKP4, PRKCE, CHCHD3, WNK1, SH3GL1, BABAM2, LMBRD1, TMOD1, HSPG2, RABGAP1L,
LARGE1, GBE1, LMNA, HBE1, TGOLN2, UBE2N, XRN1, GINM1, FAF1, TMCO1, ST8SIA6, ZRANB2, IFT81, ZFAND6, CHCHD2, MAX, PKM, SDHA, ANP32A, ACLY, CHSY1, ZDHHC17, PDLIM5, CACUL1, ANKRD17,
SULF2, RLF, BMPR1A, UBE2R2, COL4A5, SEC14L1, HDAC8, CNKSR3, TMBIM6, OSBPL9, AFF1, ACACA, SRPK2, COMT, GALNT10, TRPM7, RERE, CLYBL, DHDDS, CUX1, TMEM164, RAB10, GPATCH8, DIPK1A, MFGE8,
DSCAM, KLHL13, LRRC58, TNKS, SH2B3, RBBP6, GTF2IRD1, NHLRC2, MOB3B, CCT4, NPRL3, DOCK2, CD46, HIBADH, SNX4, ZC3H7B, ARFGEF1, CLINT1, CHIC2, HADHB, RBM20, TNRC6C, FANCA, BICD1, ZMYM4,
PCMT1, KCMF1, ARHGAP15, UPF2, DHX30, MAML2, EPHB4, CAPZA1, RELN, POLE2, MYO9B, ANKRD27, CCAR1, SPPL3, ST3GAL2, SF3B3, EMSY, GNGT1, BRIP1, PIGL, NRDC, RPRD2, GDA, RNF138, YWHAQ,
PRR16, PHTF2, ASXL2, TSC22D2, EIF3K, ATPAF1, FTO, SUPT20H, ABCC1, HBA1, HLTF, MTA3, ECI1, TMEM135, OGDH, BCAS3, EEF2K, MAN2A1, ATF6, HBS1L, TUBB, CFAP70, KYNU, PSMD5, FANCI,
TFR2, IGF1R, AFF4, CLASRP, ADAMTS14, NMNAT1, DYRK1A, XYLB, SCAMP2, DLGAP4, WDR33, SWT1, ZNF609, ABI2, SQSTM1, ZC3HAV1, EVL, INTS7, STAU2, GREB1, NCOA1, VPS13B, ANKRD28, TRIM56, CYTH1,
ATP5MK, SPIDR, FNBP1, ARHGEF2, MRPL15, TMEM245, ELAPOR2, FAM78A, FLNA, WIPF1, TRIM37, DCP1A, RABGAP1, PSTPIP2, RAB2A, ERBB4, SYCP2, LRBA, IGSF1, MINDY2, CARD8, CSNK1A1, OSBPL8

Down-regulated or lower (500):
AARS1, ABL2, ACTN4, ADAM17, ADAR, ADCY7, ADGRB3, ADGRV1, AFG2A, AGFG1, AHNAK, AKAP10, AKAP11, AKIRIN1, AKR1B10, AMBRA1, AMOTL1, ANK1, ANK3, ANKMY1, ANKMY2, AOPEP, AP3D1, ARHGAP11B, ARHGAP17,
ARHGAP6, ARID1A, ARID1B, ARL15, ARRB1, ASPH, ASPM, ATG13, ATP11A, ATP13A3, ATP2A2, ATP5MC2, ATP6V0A2, ATRN, AUH, AVL9, AXIN1, B2M, BAZ1A, BAZ1B, BCL2L1, BCLAF1, BICD2, BICRAL, BMP2K,
BOD1L1, BRAF, BRCA1, BTAF1, CALR, CASS4, CCDC47, CCDC57, CCNI, CCNY, CCT3, CD55, CDC14A, CDC27, CDC42, CDC7, CDK12, CDK13, CDK17, CDT1, CENPC, CENPF, CEP85, CEP85L, CFAP251,
CHD4, CHD8, CHML, CLIC4, CLTC, CMIP, COP1, CORO1B, CPSF2, CREB3L1, CRKL, CRLF3, CSE1L, CSTF3, CTNNA1, DBT, DCAF1, DCAKD, DCHS2, DDI2, DDX24, DDX39B, DDX50, DENND1B, DGCR8,
DLG1, DMD, DNAJC1, DNAJC21, DOK7, DPM1, DSG2, DTNBP1, E2F3, ECPAS, EEF1D, EEF2, EFTUD2, EIF1, EIF2B3, EIF4G1, EIF4G2, ELL2, ELOVL5, ENPP3, EPRS1, EWSR1, EXOC1, EXOC6, EXOSC7,
FAM13A, FAM168B, FAM193A, FARSB, FASTKD1, FBXL13, FBXL20, FBXO11, FBXO17, FCHO2, FER, FGD6, FHIT, FNDC3B, FOXK1, FTL, FXR1, FZR1, GAB2, GABPB1, GABRE, GART, GATAD2B, GCC2, GGNBP2,
GNAI3, GNAQ, GNB1, GNPDA1, GOLGA3, GON4L, GPAT3, GPATCH4, GPBP1L1, GPHN, GPHRA, GSR, H2AC6, HBP1, HCFC1, HDGF, HELZ, HERC1, HLCS, HNRNPC, HNRNPU, HSF1, HSP90AB1, HSPA5, HSPBP1,
HYCC2, HYOU1, IARS1, IGF2BP2, IGF2BP3, IL6ST, IMMP2L, INO80, IPO7, IQGAP1, ITFG2, ITGA5, JAK2, JARID2, JMJD1C, KCTD11, KDELR1, KDM1A, KDM4C, KHDC4, KIF18B, KIF20B, KLF6, KLHDC4, KLHL24,
KMT2A, KMT5B, KTN1, LARP1, LCORL, LDLR, LIFR, LIMS1, LIN28B, LRP10, LRRC8B, LRRFIP1, LSG1, LUC7L3, LYRM4, MACO1, MAGT1, MAML3, MAN1A1, MAP3K5, MAP4K4, MAP7, MAPK9, MAPKAP1, MARCHF3,
MARCHF6, MARK3, MBD4, MBNL2, MCM9, MCPH1, MEIS2, METTL8, MGA, MGAT5, MIA3, MICAL2, MICAL3, MINDY3, MLXIP, MMP12, MND1, MRPS18B, MSL2, MTF2, MTFR1, MTG2, MTHFD1L, MTPN, MVD,
MYO19, MZF1, MZT2A, NAMPT, NAP1L4, NARS2, NASP, NCAM2, NCKAP1L, NDE1, NDFIP1, NDUFAF2, NEK1, NEK7, NF1, NFE2L1, NFIA, NFYC, NGLY1, NIBAN1, NIPBL, NLN, NMRAL1, NPM1, NPR2,
NR2C1, NR2F2, NSMCE2, NSUN4, NUCKS1, NUMB, NUP133, NUP214, NUP62CL, OCIAD1, OIP5, PARVB, PCCA, PCED1B, PCM1, PCMTD1, PCNP, PDAP1, PDCD11, PDE4DIP, PDXDC1, PDZD8, PGP, PHACTR4, PHB1,
PHKB, PICALM, PIK3CB, PITRM1, PITX1, PLCL1, PLEKHB2, PLEKHM2, PMEPA1, POLR1A, POM121C, POTEF, PPFIA1, PPHLN1, PPP2R2D, PPP2R5A, PPP2R5C, PRAME, PRDX1, PRKAR2B, PRKCA, PRKCSH, PROC, PROS1, PRRC2C,
PSMD2, PSME3IP1, PTK2, PTK2B, PTPRS, PUDP, QRSL1, RAB7A, RAD21, RAD23A, RAPGEF1, RASSF3, RBM15, RDX, REEP3, RESF1, REV1, REV3L, RFWD3, RHBDD2, RHEB, RILPL1, RIPK2, RNF216, RNGTT,
RPAP2, RPL15, RPL18A, RPL28, RPL30, RPL34, RPL35, RPL37, RPRD1B, RPS12, RPS19, RPS2, RPS21, RPS24, RPS8, RPSA, RPTOR, RRP15, RRP1B, RSF1, RSL24D1, RTF1, RYBP, SACK1A, SAMSN1,
SATB2, SCAF8, SCFD1, SCN9A, SDAD1, SEC31A, SEH1L, SENP5, SENP7, SETD2, SFSWAP, SFTPA2, SHLD2, SIK2, SLC16A1, SLC20A2, SLC25A36, SLC25A42, SLC2A3, SLC38A9, SLC7A11, SLC7A5, SMAP2, SMARCC1, SMC3,
SMCHD1, SNAPC4, SOS1, SPG11, SPG21, SPOP, SPTBN1, SQLE, SREBF2, SRFBP1, SRGN, SRMS, SRRM1, SRRM2, SRSF4, SSBP3, ST3GAL3, STAG2, STAT5B, STK4, STON2, STRN3, STT3B, STXBP5, SUCO,
SUMF1, SUMF2, SUN1, SYNJ2, TAC4, TAF1, TAF2, TANGO6, TASOR2, TAX1BP1, TBC1D22B, TBC1D32, TBL1XR1, TEAD1, TET1, TEX10, TFCP2, THOC1, TIAM2, TLK1, TLN1, TMEM131, TNIK, TPR, TRAPPC12,
TRAPPC8, TRMT10B, TRMT1L, TSLIG1, TTC21B, TTC28, TUBA1B, TULP4, TUT4, TXNIP, TXNRD1, TYW1, UBE2D3, UBE2E3, UBE2K, UBE2L3, UBE2Z, UBE3A, UBE3C, UBE3D, UBE4A, UBN2, UBR2, UBR5, USP32,
USP42, VAPA, VEZT, VIRMA, VKORC1L1, VPS13C, VTA1, WAC, WRN, WSB1, WWP2, XPOT, XRCC2, XRCC4, XRRA1, YME1L1, YTHDC2, YWHAG, YY1, ZBTB11, ZBTB7A, ZMYND8, ZNF318, ZNF83, ZNF846
